Organism: Homo sapiens
Source: CM4AI KOLF21J CRISPRi Gene Perturbation Atlas, Harmonizome

Up-regulated genes (244):
GATA3, SNAI2, SPINK14, IFIH1, GJA10, CALCB, ANKRD55, ITGB2, MMP24OS, MMP13, CYP2D6, THPO, C1orf74, GALR3, SORBS3, KCNK7, TMEM235, RTCA, LRRIQ3, CHTF8, WNT9B, ACER1, FAM13C, SPDYC, TYROBP,
PLA2G5, CHML, TPM3, SPAM1, PRB1, CBLB, HBM, UBA3, ITGAD, TVP23B, MDGA1, AGAP2, EHF, DAB1, GSTM5, CCR4, GFY, IL40, TAF6, EIF2AK4, PF4V1, DGAT2L6, TLR1, KRTAP5-2, PRR35,
TPBGL, COX7A2, DAO, SPATA31G1, VTI1A, RTL5, TOR1AIP1, SYNC, MAP3K7CL, H2BW1, CYP1B1, VNN2, CFAP206, PVALEF, PLA2G4E, PLA2G4D, GDNF, HLA-DQA2, KCNV2, MDM4, CAPN9, TBX15, TRIM50, MEA1, CEP295NL,
DCDC1, CYP3A4, GNAT3, SMIM41, HLA-DPA1, AQP1, BNIPL, OR10G3, CLCA2, TMEM271, DNAI2, ITGB3, WFS1, DUOX2, UBE2E2, LIPN, TTF1, CCDC195, RBM34, SHCBP1L, RILP, NPIPA3, PCDHGA4, SPP2, HOXC8,
SOSTDC1, ZNF534, EXOC3L4, PRSS37, MGAM, CLIP3, C3orf22, SLC38A3, CHERP, PNKP, DDC, RNF224, OCSTAMP, LY96, DKK1, PNLIPRP3, OR13A1, HDAC6, VSIR, SPAAR, GAL3ST2, EVPLL, TMEM67, PRSS38, CASP4,
LBP, FGF9, AMER3, MEOX1, SIGLEC9, DIPK1C, MYLK2, TGFBR1, TIMM23B, FGR, ATP13A5, CHRNA10, CCR9, LRRC74A, ZNF843, HBG2, SPINK13, SLC6A6, GALNT5, SPMAP2, PCDHB4, OLIG1, FCN3, RTEL1, RC3H2,
TWIST1, RERGL, C11orf42, MYH15, SIRT1, POU2F1, OXGR1, LRTM2, SEC23IP, NDUFB4, CHCHD5, HAL, ADAM18, BRINP3, DACH1, WFDC13, SLC35H1, LYG1, TTR, SKIL, ARG1, PLAAT4, HYAL4, IL22RA1, SOX4,
TMEM176A, WT1, CEACAM21, COX8C, ATP7A, ZACN, OXSR1, ALG10B, DARS2, LGI1, IL10RA, OR14A2, CEACAM20, CLEC16A, BIN1, PIK3IP1, FOXC2, CEP112, PCDHB1, LOC124903372, ITGA8, IGLON5, MYOM3, ZFP90, GOLGA8M,
RSAD2, NOBOX, SUPT6H, ARHGDIA, SYNGR4, NRROS, TDO2, CAPN14, DAW1, PHKG1, CD68, POMC, HCRTR1, SLX1A, HOXB3, FATE1, BNIP5, PMCH, C9, OR52N5, HMGCLL1, ZNF532, PCDHA11, PRKCG, GLOD5,
TMPRSS11E, P2RY1, MTTP, ISL1, LMX1B, CXCL16, HSPB6, PEX7, TRPV1, CA8, DDN, TBCC, RGS7, STC2, GRM1, AFM, IP6K3, ATOH7, SCRT2

Silenced gene: ARID4A
